Gene set: LJP009 A549 24H-sirolimus-10
Species: Homo sapiens
Database: Enrichr library LINCS L1000 Chem Pert
Set type: genes differentially expressed after treatment with a drug or compound
Resource: https://clue.io/

Up-regulated or higher (24):
- ANXA4 (annexin A4)
- BEX1 (brain expressed X-linked 1)
- CAMK2N1 (calcium/calmodulin dependent protein kinase II inhibitor 1)
- CD59 (CD59 molecule (CD59 blood group))
- CHN1 (chimerin 1)
- GADD45B (growth arrest and DNA damage inducible beta)
- GALC (galactosylceramidase)
- GSN (gelsolin)
- HEY1 (hes related family bHLH transcription factor with YRPW motif 1)
- HMGA2 (high mobility group AT-hook 2)
- IGFBP7 (insulin like growth factor binding protein 7)
- MYBL1 (MYB proto-oncogene like 1)
- NT5E (5'-nucleotidase ecto)
- PDGFC (platelet derived growth factor C)
- PLCB1 (phospholipase C beta 1)
- PTPRF (protein tyrosine phosphatase receptor type F)
- SDC4 (syndecan 4)
- SGK1 (serum/glucocorticoid regulated kinase 1)
- SMAD3 (SMAD family member 3)
- SOX4 (SRY-box transcription factor 4)
- STOM (stomatin)
- TFPI (tissue factor pathway inhibitor)
- TPM1 (tropomyosin 1)
- TXNIP (thioredoxin interacting protein)

Down-regulated or lower (5):
AGT ASNS GRWD1 PHGDH SNRPA1
